Silenced gene: NUCB1
Species: Homo sapiens
Database: CM4AI KOLF21J CRISPRi Gene Perturbation Atlas, Harmonizome

Up-regulated genes (211):
CFAP54 DACT2 NPIPA3 CYP4F22 DPEP2 ADGRG7 ANGEL2 SHC4 ATP13A4 MYH6 SQOR KCNC2 SART3 FGF17 CORO6 FRMPD2 GRIN3B SLC11A1 FCMR ZNF513 DCPS TLE7 KCNJ15 ADAMTSL1 TAF7L
OR10K1 RAB38 TAS2R19 LEP ZFP28 ABCB4 LILRA2 C1orf232 FYTTD1 IGFL2 NRROS KLHDC1 F13B KANSL1L PCDHA8 FAM135B TBC1D3I PRMT2IP FBXO47 CST11 LBHD2 CRYAA ZNF853 DAO SKOR2
LDLRAD1 GORASP1 PNMA5 FZD1 MMEL1 OR4D2 NKX6-2 RFPL3 COX8C EVI2A CCDC17 TRIM42 ADGRE1 RAX LHX6 SIGLEC9 OR2D2 TAS2R40 CXCR6 MPO AJM1 KCNK7 HSCB SLC5A9 CDC20B
RNF224 GLYATL1B SUPT20HL1 BCL2A1 THEMIS UTP25 IL12RB1 ITPKA OSGIN1 NLRP6 AMHR2 PAK3 SIX6 EVPL HELT TBX20 PDE6C TGM5 FAM81B GOLGA7 CCDC159 SPEF1 NHLRC4 ADH7 TNFRSF9
CASTOR1 PRSS55 GATA3 DLX1 PLEKHM3 CYP1A1 CCDC116 TSR2 TP53AIP1 DNTT MYL4 PLPP3 PLA1A ABCA4 ARR3 IPO7 CCER2 ABCB11 HAL WNT11 GABRA6 GOLGA8H DEFB109B H2AC13 ZBTB5
OVOL1 C18orf63 KCNN4 SLC10A1 NUTM2A PPP1R3E IFI44L ANKRD61 CYSTM1 PTGER1 CA6 THAP12 BTG4 PERP SMCP BEX2 PKP1 FBXL8 PLAAT2 SPDYE6 LTB4R2 COL4A6 OR2T8 ALX4 FMOD
FUT6 SAPCD1 POF1B NRAP KRT3 APOLD1 PAGE4 TMEM71 INCA1 BLNK IL9R APOBEC3H KCNA5 KRT17 PTGS2 U2AF1 KLK12 AGPAT3 PTH2 ARFGAP1 ALAS2 TDRD10 GLUD2 SLC26A7 BMP6
OPTC CD34 OR56B1 GCOM1 SMIM43 GSTT4 PCDHB11 THBD SLC6A13 CLCF1 FZD5 MEOX1 NCKAP1L TRHR H2BC9 GHDC PROX2 OR2A25 ERVV-1 GALNT15 AQP8 GOLGA6A FABP9 PLCH2 CENPK
MPIG6B MYH15 TPX2 SPDYE4 ZPBP2 CYP3A4 CTXND1 MYOC NSG2 ASTL IFRD1
